Gene set: CD5
Species: Homo sapiens
Database: Harmonizome dataset LINCS L1000 CMAP CRISPR Knockout Consensus Signatures
Description: CD5 molecule.  (NCBI Entrez Gene Database, 921)
Link: https://ncbi.nlm.nih.gov/gene/921
Set type: gene perturbation
Association: gene-gene associations by differential expression of gene A following perturbation of gene B
Measurement: gene expression by L1000 assay

Increased expression (250):
S100A9, LCN2, S100A8, COG7, BAMBI, ANXA1, PDZK1IP1, CXCL8, MMP9, SLPI, GABRP, CXCL1, TCN1, LEFTY1, SAT1, DAXX, BAX, PI3, IFITM1, NMRK1, HERC6, S100A7, TNFAIP3, LXN, MPO,
CLDN8, RGS10, KCNJ16, IL7R, CXCL12, TGFA, HTRA1, LAMP3, SLC39A8, CRABP1, RARRES1, PAPSS2, SGK1, ADD3, CSTA, AKAP8, CTSD, KRT15, MMP12, S100A12, NEBL, PIK3IP1, RAB11FIP1, ATF3, INHBA,
GPSM3, BCL2A1, MT1X, CSGALNACT1, CRELD2, MVP, ARPC1B, HSPA2, RRAGD, P2RX5, MUC5AC, PADI2, CDKN1A, ACP5, MKNK2, TRIP6, GALNT6, ZYX, TRIM29, ISG20, PABPC4, TNIP1, XIC, BBOX1, HSD11B2,
IFIH1, PTGES, GPNMB, SRGN, CRISP3, SIRPA, LTB, SP100, HSPB1, CYP1B1, CDK14, CD74, ROBO1, WWC1, SLC5A6, MFAP3L, S100P, FOS, SLC2A3, FAIM, NPIPB3, ABLIM1, UBFD1, SLC6A14, PROM1,
NME4, PRTN3, IFRD2, CFDP1, NUDT4, YPEL5, CTSS, LY96, MUC4, FYB1, ISG15, RCAN1, DEFA4, CEACAM8, AOC1, MMP7, IFIT1, PRG2, GPRC5A, DIO1, H2BC5, THEMIS2, FAM171A1, IPO13, KRT5,
LTF, ZC3H12A, MSMB, AQP3, GPR137B, CORO1A, STXBP2, MUC2, MMP8, CAPN3, CYP4B1, RGS4, CST7, INAVA, ITM2C, QPRT, KLHL24, GNAQ, CLDN3, C5AR1, DPEP1, RIPK2, CLTB, MT1HL1, LZTS3,
C1orf54, MT1F, ZNF395, PTGER4, CD58, TOMM20, WIPI1, CLEC11A, ANXA3, TNFSF10, BTG1, TSPO, FXR1, TBC1D4, FGFR4, TARP, SPRR3, PITPNC1, MT1H, CLC, TACSTD2, LYN, ZNF652, BPI, H2AC6,
PARM1, MYO5A, PPP1R16B, LGALS13, PLAUR, MAFF, MYLIP, CA12, GRB7, PIK3CA, VEGFA, ZNF394, COX4I1, IL2RG, CCDC81, TRIM14, PEBP1, ABHD11, CDH1, SFRP1, CAPG, KLRB1, LY75, ABHD5, TERT,
PTPRN2, NTRK2, CAST, IKBKE, TFF1, THBS2, PELI1, TSPAN1, CYP4F3, CD52, NEU1, NFATC3, SPINT1, PPM1H, IER5, GREM1, ACTA2, KCNJ15, TRIM22, RSL1D1, RNASET2, GM2A, RAB29, CDH3, BIRC3,
ALDH3B1, THBD, FCGBP, IFIT3, STATH, CMPK1, ASS1, KCNK12, NIP7, FXYD5, TFCP2L1, HERC5, PPP1R15A, CNTN1, NDRG1, ITGA4, SLC22A4, DHRS9, CEACAM5, KYNU, LITAF, UBE2L6, RNF125, POLR2I, ELANE

Decreased expression (250):
SSBP2, RPS4Y1, APLP2, VPS72, KANK2, HOXB6, PCP4, AGR2, HOPX, BMP4, ACTB, KDM5D, SLIT2, ID2, SRSF1, CPB1, RRAGA, CLU, EIF1AY, BMI1, LGR5, HMGB3, OGT, ARHGAP29, COL4A5,
HSD17B2, PLA2G2A, REEP1, PSMD10, TMSB15A, SPRED2, HOXB2, CST3, BTBD3, NOVA1, TNS3, IL13RA2, CD99, IMPA2, LOXL1, SELENOP, PAFAH1B1, CADM1, F13A1, MEIS1, SEC23A, TSPAN13, SLC39A6, MYO5C, GNA11,
RCAN2, DCLK1, ACTC1, LUC7L3, NEAT1, TMEM165, CASP2, PMP22, PRDX2, SRP54, FBLN1, NIT1, IDH3A, ELN, ARHGEF12, GRIA2, CDKN3, AKR1C3, ADO, CHKB, SIAH2, RHOA, EDRF1, GARS1, GSTT1,
SETMAR, PRUNE1, PTP4A3, PRDX4, RAMP1, SPTSSA, NPY, PRSS3, SETBP1, RERE, ANKRD17, COL4A6, CRIP2, PGC, PDGFC, MTCL1, SC5D, PYGL, ADIPOR2, LPAR1, SPEN, SPRY1, COMMD3, ALOX5, ITGA7,
PPA2, DNAJA3, KIF20A, TAF9B, POLE2, ASPH, HHEX, EZH2, PCGF3, MN1, TCF4, KCNE4, ANP32E, PEX3, KIF1B, TACC3, ZEB1, HPGD, FAM30A, BAD, SMTN, NNT, MAGED1, AKR1B1, MRPS30,
TOP2A, GPX3, PDZRN3, ASNS, ID1, EFNB2, RXRA, PEG10, IGHMBP2, CD164, MFAP4, CYB5A, LMO3, ANXA5, FOXF1, MAN2A1, FASTKD3, MAEA, LDOC1, TGFBI, COL6A2, YTHDC2, PHACTR2, MMP2, RBPMS,
PMF1, OGFOD3, MOXD1, PFN2, KCNK3, NR2F1, CCNL2, RPS5, NXN, KIAA0232, MPRIP, NREP, CCN3, ABHD3, DCTN3, SPP1, PLAGL1, RGS2, MS4A6A, ST18, NBPF10, ACSL4, DMAC2L, LGALS8, PLPP1,
NMU, DEPP1, SLC33A1, CCND1, LAMP2, DICER1, TSPAN7, NDP, TUBB2A, FAM3C, INPP5A, CHN2, MAP7, COPS7A, P2RY14, RNASE1, PAX6, BAG2, HNRNPH2, GSTA4, FRY, MYOT, CD36, CD320, RBBP4,
PPARG, TENT4A, ANKRD10, CP, SELENOF, APOB, BCHE, CRLF1, PNN, IRS1, SCG5, RANBP1, FOCAD, COL14A1, COL15A1, TRIO, HSPB6, ILF2, PANK3, STIP1, JCHAIN, IGF2BP3, GANAB, PRPF3, HSPB7,
TMPRSS4, SRP9, NOTCH2, TSPAN6, FKBP1B, AKR7A2, VWA1, ENPP2, DIO2, DHX15, SUV39H1, CDKN2A, NDUFB6, ABCD3, TYMS, ACSL5, MTMR1, HMGB1, SOCS5, FANCL, HERPUD1, CDK1, CEBPA, CCL8, SACS
